# CPC014 MCF7 6H-BRD-A06929388-10.0

Organism: Homo sapiens
Source: Enrichr library LINCS L1000 Chem Pert
Set type: genes differentially expressed after treatment with a drug or compound
Resource: https://clue.io/

Up-regulated or higher (71):
- AASS (aminoadipate-semialdehyde synthase)
- ABAT (4-aminobutyrate aminotransferase)
- ABCA1 (ATP binding cassette subfamily A member 1)
- ADCY2 (adenylate cyclase 2)
- ADH5 (alcohol dehydrogenase 5 (class III), chi polypeptide)
- AKAP9 (A-kinase anchoring protein 9)
- ALDOB (aldolase, fructose-bisphosphate B)
- AMT (aminomethyltransferase)
- ANK1 (ankyrin 1)
- ANKRD12 (ankyrin repeat domain 12)
- AP3D1 (adaptor related protein complex 3 subunit delta 1)
- ASRGL1 (asparaginase and isoaspartyl peptidase 1)
- B3GALT1 (beta-1,3-galactosyltransferase 1)
- BAG4 (BAG cochaperone 4)
- BNC2 (basonuclin zinc finger protein 2)
- C2CD5 (C2 calcium dependent domain containing 5)
- C2orf42 (chromosome 2 open reading frame 42)
- CAPZA2 (capping actin protein of muscle Z-line subunit alpha 2)
- CCHCR1 (coiled-coil alpha-helical rod protein 1)
- CCKAR (cholecystokinin A receptor)
- CCL25 (C-C motif chemokine ligand 25)
- CD81 (CD81 molecule)
- CDC5L (cell division cycle 5 like)
- CDH3 (cadherin 3)
- CDHR1 (cadherin related family member 1)
- CDV3 (CDV3 homolog)
- CLN3 (CLN3 lysosomal/endosomal transmembrane protein, battenin)
- CRBN (cereblon)
- CREB1 (cAMP responsive element binding protein 1)
- DICER1 (dicer 1, ribonuclease III)
- DNAI2 (dynein axonemal intermediate chain 2)
- DNASE1L1 (deoxyribonuclease 1 like 1)
- DTL (denticleless E3 ubiquitin protein ligase adapter)
- ELAC2 (elaC ribonuclease Z 2)
- ELAVL1 (ELAV like RNA binding protein 1)
- EMILIN1 (elastin microfibril interfacer 1)
- EP300 (EP300 lysine acetyltransferase)
- EPOR (erythropoietin receptor)
- ERGIC3 (ERGIC and golgi 3)
- ERLIN1 (ER lipid raft associated 1)
- ESR1 (estrogen receptor 1)
- FBXL12 (F-box and leucine rich repeat protein 12)
- FH (fumarate hydratase)
- GAS2 (growth arrest specific 2)
- HEMK1 (HemK methyltransferase 1, mitochondrial release factors N(5)-glutamine)
- HNF4G (hepatocyte nuclear factor 4 gamma)
- HOXD9 (homeobox D9)
- HSPH1 (heat shock protein family H (Hsp110) member 1)
- INVS (inversin)
- LOC389906
- LOXL1 (lysyl oxidase like 1)
- MACIR (macrophage immunometabolism regulator)
- MAP2K4 (mitogen-activated protein kinase kinase 4)
- MBNL2 (muscleblind like splicing regulator 2)
- MELK (maternal embryonic leucine zipper kinase)
- METTL4 (methyltransferase 4, N6-adenosine)
- MVB12B (multivesicular body subunit 12B)
- MYO1F (myosin IF)
- PAX4 (paired box 4)
- PKP3 (plakophilin 3)
- PTK2B (protein tyrosine kinase 2 beta)
- RBMX (RNA binding motif protein X-linked)
- RITA1 (RBPJ interacting and tubulin associated 1)
- RNF34 (ring finger protein 34)
- RPAP1 (RNA polymerase II associated protein 1)
- SH3BP5 (SH3 domain binding protein 5)
- SYNGR3 (synaptogyrin 3)
- TMEM258 (transmembrane protein 258)
- XYLB (xylulokinase)
- ZC3H7B (zinc finger CCCH-type containing 7B)
- ZNF586 (zinc finger protein 586)

Down-regulated or lower (37):
- ALG6 (ALG6 alpha-1,3-glucosyltransferase)
- BEX4 (brain expressed X-linked 4)
- BZW1 (basic leucine zipper and W2 domains 1)
- C1D (C1D nuclear receptor corepressor)
- CCDC33 (coiled-coil domain containing 33)
- CCDC40 (coiled-coil domain 40 molecular ruler complex subunit)
- CCDC81 (coiled-coil domain containing 81)
- CD164 (CD164 molecule)
- CD80 (CD80 molecule)
- CDC42 (cell division cycle 42)
- CMPK1 (cytidine/uridine monophosphate kinase 1)
- COL6A1 (collagen type VI alpha 1 chain)
- CPNE3 (copine 3)
- CUL5 (cullin 5)
- DCP1A (decapping mRNA 1A)
- DHRS2 (dehydrogenase/reductase 2)
- DPF2 (double PHD fingers 2)
- DYNC1LI2 (dynein cytoplasmic 1 light intermediate chain 2)
- FFAR2 (free fatty acid receptor 2)
- GABRA4 (gamma-aminobutyric acid type A receptor subunit alpha4)
- H4C4 (H4 clustered histone 4)
- HOXB8 (homeobox B8)
- IFT74 (intraflagellar transport 74)
- IGSF3 (immunoglobulin superfamily member 3)
- IL1R1 (interleukin 1 receptor type 1)
- LDAH (lipid droplet associated hydrolase)
- LHCGR (luteinizing hormone/choriogonadotropin receptor)
- MBNL1 (muscleblind like splicing regulator 1)
- NPY4R (neuropeptide Y receptor Y4)
- PIGF (phosphatidylinositol glycan anchor biosynthesis class F)
- PPP1R17 (protein phosphatase 1 regulatory subunit 17)
- PRAMEF11 (PRAME family member 11)
- PSMB10 (proteasome 20S subunit beta 10)
- SNTB2 (syntrophin beta 2)
- SUB1 (SUB1 regulator of transcription)
- TAPBPL (TAP binding protein like)
- TBC1D13 (TBC1 domain family member 13)
